AA-56-DV95_0.01uM
Homo sapiens, Harmonizome dataset NIBR DRUG-seq U2OS MoA Box Gene Expression Profiles

Dose=0.01uM (Novartis)

Set type: drug perturbation
Association: gene-drug perturbation associations by differential expression of gene following drug perturbation
Measurement: gene expression by RNA-seq

Increased expression (2):
ADGRA1, RHOG
